Hydrogen Incubation Mechanical Cord GSE94925 1
Mus musculus, Enrichr library RNAseq Automatic GEO Signatures Mouse

Study: GSE94925
Set type: genes differentially expressed between conditions of a GEO RNA-seq study

Up-regulated or higher (250):
Pcdh10, Egr1, Adcyap1r1, Celsr2, Cxcl2, Cd14, Alb, Apoa5, Cyp2c29, Syt11, Mpzl2, Timp1, Nell1, Dmkn, Ncan, Bhmt, Itga5, Dgkk, Zdhhc9, Apoa1, Gpr37, Spock2, Nav2, Creg2, Cyp3a44,
Mog, Map1b, Ncam1, Trf, Nfasc, Atf3, Dnajc6, Endod1, Kif1b, Enpp6, Fosb, Tro, Serpina1a, Acsl3, Itih4, Pcdh17, Nipal4, Cacna1b, Fos, B3galt5, Gprasp2, Fgg, Pik3r3, Gnao1, Ifrd1,
Tubb2b, Neu4, Rgs16, Col25a1, Apcs, Krt6a, Ndrg4, Igfbp3, Hspa1b, Pcdh9, Scd2, Traf3, Ces1c, Slc4a8, Agt, Clip3, Fads2b, Dpp6, Casr, Sema4d, Sgk1, Cx3cl1, Bace1, Sez6l, Fa2h,
Hpx, Fgb, Fga, Ap3b2, Tmem130, Gpr17, Atp1a3, Adam22, Socs3, Nr4a1, Il1a, Ina, Gjd2, Nefh, Atp1b1, Rnf122, Serpina7, Nfkbiz, Sirt2, Slc6a17, Hspa1a, Plxnb3, Sptan1, Disp2, Il6,
Atp10b, Gc, Prepl, Tmeff2, Sv2a, Plg, Slc6a1, Pzp2, Hhip, Plekhg1, Myrf, Nectin1, Abca2, Errfi1, Slc7a14, Apoh, Ambp, Csf3, Gad2, Fam234b, Cldn11, Gm8818, Syt2, Vxn, Slc1a1,
Grid1, Nptx1, D630045J12Rik, Atp2a2, Saa2, Emp1, Serpina3m, Dhcr24, Cxcl1, Tnr, Fyn, Maff, Map1a, Apoa2, Apold1, Cntnap1, Tmem163, Gfpt2, Mat1a, Mfsd2a, Fntb, Ttr, Ahsg, Kif1a, Atp2b2,
Nr4a3, Sqle, Kndc1, Ptx3, Unc80, Grik3, Nsf, Il1rap, Gjb4, Gm15280, Neo1, Tmem132b, Stra6, F2, Nefm, Tmem108, Scn2b, Npc1, Gprc5a, Chrna4, Dzank1, Cps1, Tspan2, Shisal1, RP24-560O24.2,
Sv2c, Ccl2, Coro2b, Trim9, Sema6a, Otc, Syt13, Rab6b, Serpina3k, App, Egr2, Atp2b3, Tns3, Sulf2, Ahi1, Chgb, Cyp2c70, Tmem178b, Slc2a1, Lamp5, Mon2, Tubb4a, Scamp5, Enpp2, Lrrn1,
Dpysl5, Aldob, Ptgds, Adamts4, Plp1, Slc6a11, Ephb1, Adam23, Dscam, Ccn2, Anks1b, Slc12a2, Kcna1, Ptprn2, Dnm3, Lgi3, Slc22a23, Ckmt1, Plekhh1, Serpina3n, Plat, Stxbp1, Tat, Plcxd2, Mt2,
Apob, Rasgef1b, Clstn1, Saa1, Spsb1, Rasgrf1, Dip2a, Syp, Slc32a1, Slc6a5, Nell2, Parvb, Sema5a, Tyro3, Fetub, Reln, Mag, Pacs2, Hpd, Gnptab, Cdh20, Slc24a2, Slc44a1, D430041D05Rik, Cnp

Down-regulated or lower (250):
Rpl37, Acacb, Cnn1, Rpl14, Smco4, Acp5, Ca3, Fbln5, Rps15a, Myl9, Rps18-ps6, Myh11, mt-Atp6, Flna, Rbp7, Adipoq, Rps6, Slc4a1, Rasl12, Pnpla2, Fabp4, Rps27l, Coq8a, Cox7b, Mgst1,
Etfb, Aoc3, Hjv, Adig, Tmem256, Xirp2, Fbln2, Rplp0, Rpl27a, Rps9, Postn, Pcolce2, Retnla, Myl1, Actg2, Rpl32, Lox, Tnni2, Rps25, Lyz2, Tspo, Chil3, Cd36, Fstl1, Klhl41,
Uqcr10, Mfap4, Sh3bgr, Mb, Rps27, Ngp, Hmgb2, Ybx1, Rps23, Trdn, Acta2, Thrsp, Aqp1, Csrp3, Mybpc1, S100a4, Idh2, Rpl41, Rpl3l, Bgn, Rps10, Myot, Myl2, Rps19, Rpl9,
Des, Rps23-ps1, Npr1, Pparg, Col1a2, Rps24, Cbr2, Gxylt2, Srl, Uhrf1, A930003A15Rik, Ermap, Ckm, Cfd, Rpl37a, Fbxl22, Arhgdib, S100a9, C1qtnf6, Uba7, Rpl11, Pdlim3, Myom1, Cd177, Smpx,
Smim11, Mfap5, Clec2d, Lgals1, Rpl13a, Tnnt1, Vamp8, Eef1b2, Osr1, Rpsa, Crip1, Epx, Lsp1, F13a1, Rps15, Tnnc2, Mmp9, Gpx3, Ucp1, Rps11, Cox8b, Copz2, Rbpms, Ighm, Myh4,
Cox7a1, Acadm, Atp2a1, Slc1a5, Fam114a1, Ech1, Mylk4, Rps5, Tpm2, Rps14, Cdo1, Rps7, Camp, Gmfg, Lpl, Rpl26, Ankrd23, Gpx4, mt-Co3, Ccna2, Map3k7cl, Myoz1, Thbs4, Acaa2, Lyz1,
Pdlim1, Casq1, Ear1, Angptl2, mt-Nd4l, Fmo2, Ldb3, Tceal7, Col3a1, mt-Co1, Sypl2, Eno3, Actn2, Rarres2, Rpl10a, Fabp3, Lmod1, Ahcy, Vamp5, Cenpa, Rpl35a, Nme2, Pmp2, Mylpf, Use1,
Ly6c2, Cidec, Pecam1, Myh1, Cidea, Rpl17, Ankrd2, Rps16, Cops9, Itga8, Cox6a2, Rpl17-ps5, Clec14a, Myh2, Tnnt3, Tagln, Cpt1b, Neb, Prg2, Ckmt2, Synpo2, Cacna1s, Dap, Rpl21, Atp5f1e,
Hspb7, Mpo, Plbd1, Ifi27l2a, Prg3, Aifm2, Tcap, Fblim1, Retnlg, Eln, Nrap, Cytl1, Plin1, Pgam2, Plac8, Ifi27, Rack1, Fmo1, Col1a1, Ces1d, Rps18-ps5, Meox2, Mybpc2, Pvalb, Myoz2, Actn3,
Rps20, Rpl35, Etfa, Fhl1, Actc1, Dgat2, Ltf, H2-Aa, Acta1, Rpl34-ps1, Rps12-ps3, Myl6, Rps8, Rps13, Elane, Rpl19, S100a8, G0s2, Dpt, Ttn, Txnip, Apobec2, Pf4, Ccdc3
